Rutin (trihydrate)_NCI-H596
Homo sapiens, Harmonizome dataset Tahoe Therapeutics Tahoe 100M Perturbation Atlas

Rutin (trihydrate) perturbation in NCI-H596 cell line (Tahoe Therapeutics)

Set type: drug perturbation
Association: gene-drug perturbation associations by differential expression of gene following drug perturbation
Measurement: gene expression by RNA-seq

Increased expression (61):
- GOLGA4 (golgin A4)
- EIF1 (eukaryotic translation initiation factor 1)
- ZCCHC7 (zinc finger CCHC-type containing 7)
- MSI2 (musashi RNA binding protein 2)
- KMT2E (lysine methyltransferase 2E (inactive))
- ACTN4 (actinin alpha 4)
- SERPINE2 (serpin family E member 2)
- YWHAG (tyrosine 3-monooxygenase/tryptophan 5-monooxygenase activation protein gamma)
- HNRNPA2B1 (heterogeneous nuclear ribonucleoprotein A2/B1)
- NBEA (neurobeachin)
- PGK1 (phosphoglycerate kinase 1)
- NDRG1 (N-myc downstream regulated 1)
- FRYL (FRY like transcription coactivator)
- MYO1E (myosin IE)
- SLIT2 (slit guidance ligand 2)
- FTH1 (ferritin heavy chain 1)
- SPAG9 (sperm associated antigen 9)
- HSP90B1 (heat shock protein 90 beta family member 1)
- SOD2 (superoxide dismutase 2)
- GMDS (GDP-mannose 4,6-dehydratase)
- PTMA (prothymosin alpha)
- CD55 (CD55 molecule (Cromer blood group))
- SLC38A1 (solute carrier family 38 member 1)
- KMT2C (lysine methyltransferase 2C)
- NKD1 (NKD inhibitor of Wnt signaling pathway 1)
- APP (amyloid beta precursor protein)
- GPC6 (glypican 6)
- RPS6 (ribosomal protein S6)
- RAB7A (RAB7A, member RAS oncogene family)
- GNPDA1 (glucosamine-6-phosphate deaminase 1)
- LDHA (lactate dehydrogenase A)
- DST (dystonin)
- HNRNPD (heterogeneous nuclear ribonucleoprotein D)
- TRIO (trio Rho guanine nucleotide exchange factor)
- NUFIP2 (nuclear FMR1 interacting protein 2)
- TAX1BP1 (Tax1 binding protein 1)
- GAPDH (glyceraldehyde-3-phosphate dehydrogenase)
- ZFAND3 (zinc finger AN1-type containing 3)
- KDM2A (lysine demethylase 2A)
- NAP1L1 (nucleosome assembly protein 1 like 1)
- PABPC1 (poly(A) binding protein cytoplasmic 1)
- TAF15 (TATA-box binding protein associated factor 15)
- ATP2B1 (ATPase plasma membrane Ca2+ transporting 1)
- HNRNPC (heterogeneous nuclear ribonucleoprotein C)
- GRB10 (growth factor receptor bound protein 10)
- HERC4 (HECT and RLD domain containing E3 ubiquitin protein ligase 4)
- HSPA5 (heat shock protein family A (Hsp70) member 5)
- DLG1 (discs large MAGUK scaffold protein 1)
- DSCAM (DS cell adhesion molecule)
- ATP9B (ATPase phospholipid transporting 9B)
- PARD3 (par-3 family cell polarity regulator)
- SRPK2 (SRSF protein kinase 2)
- FN1 (fibronectin 1)
- JMJD1C (jumonji domain containing 1C)
- HNRNPU (heterogeneous nuclear ribonucleoprotein U)
- TAS2R14 (taste 2 receptor member 14)
- NAMPT (nicotinamide phosphoribosyltransferase)
- AOPEP (aminopeptidase O (putative))
- TCF12 (transcription factor 12)
- RIGI (RNA sensor RIG-I)
- SLC5A3 (solute carrier family 5 member 3)

Decreased expression (77):
PDE4D, EGFR, PDE3A, PSD3, GBE1, DPP10, LIMS1, SAMD4A, FNDC3B, AKAP12, KCNQ5, MAML3, EFNA5, MMAB, TMSB10, CDH13, HSP90AA1, CD44, P4HB, INHBA, RABGEF1, MAP4K4, NALF1, RBPJ, DOCK4,
ITGA2, GPHN, THSD4, NR3C1, COL6A3, AKAP13, ENO1, FAM13A, P4HA1, AGAP1, REV3L, VIM, MYOF, WSB1, EXT1, PDE10A, PITPNC1, USP34, FNDC3A, SHANK2, ZBTB20, ASPH, ALCAM, SLTM, SETD5,
ADAMTS6, PDLIM5, PRRC2C, WDFY3, MED13L, HSP90AB1, RORA, IMMP2L, ZC3HAV1, SBF2, DCBLD2, UBE2E2, DOCK5, MARCHF7, TMSB4X, BBX, PLCB1, TPT1, TXNRD1, ERO1A, SMAD3, NFAT5, CUX1, SRGAP1, SLC2A13,
ESYT2, SEMA3A
